Organism: Homo sapiens
Source: Harmonizome dataset LINCS L1000 CMAP Signatures of Differentially Expressed Genes for Small Molecules
Set type: small molecule perturbation
Association: gene-small molecule associations by differential expression of gene following small molecule perturbation
Measurement: gene expression by L1000 assay

Increased expression (14):
1060P11.3, BCL6, CBS, CRIM1, DDIT4, DEPP1, DMD, H1-2, IRAG2, KRT15, MEF2C, NFE2L3, SCGB1D2, SCGB2A2

Decreased expression (15):
- DLD (dihydrolipoamide dehydrogenase)
- UBL3 (ubiquitin like 3)
- CYC1 (cytochrome c1)
- PURA (purine rich element binding protein A)
- CYB561 (cytochrome b561)
- TUBB6 (tubulin beta 6 class V)
- TYMS (thymidylate synthetase)
- CA12 (carbonic anhydrase 12)
- SLC39A4 (solute carrier family 39 member 4)
- TPM4 (tropomyosin 4)
- PLK1 (polo like kinase 1)
- CCNB2 (cyclin B2)
- CAST (calpastatin)
- NHERF1 (NHERF family PDZ scaffold protein 1)
- SCD (stearoyl-CoA desaturase)

Gene list: BRD-K28307902_Flutamide_MCF7_24.0_h_28.96_um
